# dicycloverine-1483

Organism: Homo sapiens
Source: Harmonizome dataset CMAP Signatures of Differentially Expressed Genes for Small Molecules
Set type: small molecule perturbation
Association: gene-small molecule associations by differential expression of gene following small molecule perturbation
Measurement: gene expression by microarray

Increased expression (98):
- ABCA2 (ATP binding cassette subfamily A member 2)
- ACP3 (acid phosphatase 3)
- ALPK1 (alpha kinase 1)
- ANKRD26 (ankyrin repeat domain 26)
- APBB3 (amyloid beta precursor protein binding family B member 3)
- APOM (apolipoprotein M)
- ARIH2 (ariadne RBR E3 ubiquitin protein ligase 2)
- ATF3 (activating transcription factor 3)
- ATF7IP (activating transcription factor 7 interacting protein)
- ATRX (ATRX chromatin remodeler)
- BCAS1 (brain enriched myelin associated protein 1)
- BHLHE40 (basic helix-loop-helix family member e40)
- BMP8B (bone morphogenetic protein 8b)
- CACNA2D2 (calcium voltage-gated channel auxiliary subunit alpha2delta 2)
- CAPN2 (calpain 2)
- CCL5 (C-C motif chemokine ligand 5)
- CDC42BPA (CDC42 binding protein kinase alpha)
- CHAC1 (ChaC glutathione specific gamma-glutamylcyclotransferase 1)
- CHRM3 (cholinergic receptor muscarinic 3)
- CLCF1 (cardiotrophin like cytokine factor 1)
- COL5A1 (collagen type V alpha 1 chain)
- CRKL (CRK like proto-oncogene, adaptor protein)
- CXCL6 (C-X-C motif chemokine ligand 6)
- CXCR4 (C-X-C motif chemokine receptor 4)
- CYLC1 (cylicin 1)
- CYP2A6 (cytochrome P450 family 2 subfamily A member 6)
- DDIT3 (DNA damage inducible transcript 3)
- DDIT4 (DNA damage inducible transcript 4)
- DLGAP4 (DLG associated protein 4)
- DLX2 (distal-less homeobox 2)
- DMPK (DM1 protein kinase)
- DSCAM (DS cell adhesion molecule)
- DUSP1 (dual specificity phosphatase 1)
- DYRK1A (dual specificity tyrosine phosphorylation regulated kinase 1A)
- EFNA1 (ephrin A1)
- EGR1 (early growth response 1)
- EIF4G2 (eukaryotic translation initiation factor 4 gamma 2)
- FAM76A (family with sequence similarity 76 member A)
- FGF18 (fibroblast growth factor 18)
- FGF2 (fibroblast growth factor 2)
- FLJ42627 (uncharacterized LOC645644)
- FOS (Fos proto-oncogene, AP-1 transcription factor subunit)
- HAP1 (huntingtin associated protein 1)
- HERC5 (HECT and RLD domain containing E3 ubiquitin protein ligase 5)
- HEY2 (hes related family bHLH transcription factor with YRPW motif 2)
- HIVEP3 (HIVEP zinc finger 3)
- HLA-E (major histocompatibility complex, class I, E)
- HOXC8 (homeobox C8)
- IFIT1 (interferon induced protein with tetratricopeptide repeats 1)
- IL5RA (interleukin 5 receptor subunit alpha)
- INHBE (inhibin subunit beta E)
- IQCE (IQ motif containing E)
- JUN (Jun proto-oncogene, AP-1 transcription factor subunit)
- KCNH2 (potassium voltage-gated channel subfamily H member 2)
- KDM6B (lysine demethylase 6B)
- KLF10 (KLF transcription factor 10)
- KLF2 (KLF transcription factor 2)
- LMAN1 (lectin, mannose binding 1)
- LOX (lysyl oxidase)
- LRRC37A3 (leucine rich repeat containing 37 member A3)
- MAFF (MAF bZIP transcription factor F)
- MBTD1 (mbt domain containing 1)
- MICAL1 (microtubule associated monooxygenase, calponin and LIM domain containing 1)
- MID1 (midline 1)
- MMP15 (matrix metallopeptidase 15)
- MR1 (major histocompatibility complex, class I-related)
- NFKBIA (NFKB inhibitor alpha)
- NR4A1 (nuclear receptor subfamily 4 group A member 1)
- NR4A2 (nuclear receptor subfamily 4 group A member 2)
- NR4A3 (nuclear receptor subfamily 4 group A member 3)
- OASL (2'-5'-oligoadenylate synthetase like)
- OTUB2 (OTU deubiquitinase, ubiquitin aldehyde binding 2)
- PLEKHF1 (pleckstrin homology and FYVE domain containing 1)
- PLIN2 (perilipin 2)
- PMAIP1 (phorbol-12-myristate-13-acetate-induced protein 1)
- PPP4R3A (protein phosphatase 4 regulatory subunit 3A)
- PRDM2 (PR/SET domain 2)
- RARRES2 (retinoic acid receptor responder 2)
- RBFOX1 (RNA binding fox-1 homolog 1)
- RELB (RELB proto-oncogene, NF-kB subunit)
- RXRB (retinoid X receptor beta)
- SCAPER (S-phase cyclin A associated protein in the ER)
- SCN10A (sodium voltage-gated channel alpha subunit 10)
- SH3BP2 (SH3 domain binding protein 2)
- SIGLEC8 (sialic acid binding Ig like lectin 8)
- SLC25A37 (solute carrier family 25 member 37)
- SLC4A4 (solute carrier family 4 member 4)
- SLC7A11 (solute carrier family 7 member 11)
- TGFB2 (transforming growth factor beta 2)
- TMEM259 (transmembrane protein 259)
- TNFAIP3 (TNF alpha induced protein 3)
- TNFRSF21 (TNF receptor superfamily member 21)
- TSGA10 (testis specific 10)
- VEGFA (vascular endothelial growth factor A)
- WDR19 (WD repeat domain 19)
- ZFP36 (ZFP36 zinc finger CCCH-type)
- ZNF324 (zinc finger protein 324)
- ZNF451 (zinc finger protein 451)

Decreased expression (99):
- OSMR (oncostatin M receptor)
- ZNF350 (zinc finger protein 350)
- KLK5 (kallikrein related peptidase 5)
- NPIPB15 (nuclear pore complex interacting protein family member B15)
- MAPKBP1 (mitogen-activated protein kinase binding protein 1)
- SPRYD7 (SPRY domain containing 7)
- MEFV (MEFV innate immunity regulator, pyrin)
- CAPRIN2 (caprin family member 2)
- MAN2B2 (mannosidase alpha class 2B member 2)
- ITGA2 (integrin subunit alpha 2)
- HDAC4 (histone deacetylase 4)
- USP5 (ubiquitin specific peptidase 5)
- CRIPT (CXXC repeat containing interactor of PDZ3 domain)
- ZNF442 (zinc finger protein 442)
- ELP3 (elongator acetyltransferase complex subunit 3)
- SOX3 (SRY-box transcription factor 3)
- HSPA1L (heat shock protein family A (Hsp70) member 1 like)
- IL4R (interleukin 4 receptor)
- CST6 (cystatin E/M)
- C19orf73 (chromosome 19 open reading frame 73)
- ZNF423 (zinc finger protein 423)
- FCHO1 (FCH and mu domain containing endocytic adaptor 1)
- ZSCAN31 (zinc finger and SCAN domain containing 31)
- METTL8 (methyltransferase 8, tRNA N3-cytidine)
- PACS1 (phosphofurin acidic cluster sorting protein 1)
- APOD (apolipoprotein D)
- EFNA3 (ephrin A3)
- METTL16 (methyltransferase 16, RNA N6-adenosine)
- CHST7 (carbohydrate sulfotransferase 7)
- ACTG2 (actin gamma 2, smooth muscle)
- CAPG (capping actin protein, gelsolin like)
- GNAZ (G protein subunit alpha z)
- ZNF552 (zinc finger protein 552)
- SLC38A12 (solute carrier family 38 member 12)
- PARD6A (par-6 family cell polarity regulator alpha)
- EAF2 (ELL associated factor 2)
- CHST12 (carbohydrate sulfotransferase 12)
- KIF23 (kinesin family member 23)
- TRAIP (TRAF interacting protein)
- CPTP (ceramide-1-phosphate transfer protein)
- GRTP1 (growth hormone regulated TBC protein 1)
- KLHL21 (kelch like family member 21)
- KCNN4 (potassium calcium-activated channel subfamily N member 4)
- PAFAH1B2 (platelet activating factor acetylhydrolase 1b catalytic subunit 2)
- DOCK1 (dedicator of cytokinesis 1)
- PLA2G10 (phospholipase A2 group X)
- ZFHX3 (zinc finger homeobox 3)
- TAGLN (transgelin)
- CIC (capicua transcriptional repressor)
- ZXDC (ZXD family zinc finger C)
- ALG12 (ALG12 alpha-1,6-mannosyltransferase)
- ARFGAP1 (ARF GTPase activating protein 1)
- ZMYM3 (zinc finger MYM-type containing 3)
- KATNIP (katanin interacting protein)
- STEEP1 (STING1 ER exit protein 1)
- SIX1 (SIX homeobox 1)
- RNF126P1 (ring finger protein 126 pseudogene 1)
- HP1BP3 (heterochromatin protein 1 binding protein 3)
- TLN1 (talin 1)
- MACO1 (macoilin 1)
- GNG4 (G protein subunit gamma 4)
- QSER1 (glutamine and serine rich 1)
- OLFML3 (olfactomedin like 3)
- SPINK4 (serine peptidase inhibitor Kazal type 4)
- CHST10 (carbohydrate sulfotransferase 10)
- SOX12 (SRY-box transcription factor 12)
- GNG7 (G protein subunit gamma 7)
- NDST2 (N-deacetylase and N-sulfotransferase 2)
- OGDH (oxoglutarate dehydrogenase)
- LRIG1 (leucine rich repeats and immunoglobulin like domains 1)
- ETAA1 (ETAA1 activator of ATR kinase)
- RNF43 (ring finger protein 43)
- ENO2 (enolase 2)
- CLCN5 (Cl-/H+ antiporter 5)
- GTF3C5 (general transcription factor IIIC subunit 5)
- USP19 (ubiquitin specific peptidase 19)
- GFOD1 (Gfo/Idh/MocA-like oxidoreductase domain containing 1)
- STARD3 (StAR related lipid transfer domain containing 3)
- BMP4 (bone morphogenetic protein 4)
- KAT2A (lysine acetyltransferase 2A)
- ALDH1B1 (aldehyde dehydrogenase 1 family member B1)
- LRP2 (LDL receptor related protein 2)
- PIK3R2 (phosphoinositide-3-kinase regulatory subunit 2)
- GPR19 (G protein-coupled receptor 19)
- SERPINA5 (serpin family A member 5)
- RPL23AP7 (ribosomal protein L23a pseudogene 7)
- DEF6 (DEF6 guanine nucleotide exchange factor)
- RHPN1-AS1 (RHPN1 antisense RNA 1)
- LIG4 (DNA ligase 4)
- SNHG3 (small nucleolar RNA host gene 3)
- H2AC14 (H2A clustered histone 14)
- GYS1 (glycogen synthase 1)
- LZTS3 (leucine zipper tumor suppressor family member 3)
- TRAPPC13 (trafficking protein particle complex subunit 13)
- SLC26A2 (solute carrier family 26 member 2)
- PRRG1 (proline rich and Gla domain 1)
- HSD17B11 (hydroxysteroid 17-beta dehydrogenase 11)
- FAIM (Fas apoptotic inhibitory molecule)
- PRSS16 (serine protease 16)
